# Rutin (trihydrate)_NCI-H2122

Organism: Homo sapiens
Source: Harmonizome dataset Tahoe Therapeutics Tahoe 100M Perturbation Atlas
Set type: drug perturbation
Association: gene-drug perturbation associations by differential expression of gene following drug perturbation
Measurement: gene expression by RNA-seq

Rutin (trihydrate) perturbation in NCI-H2122 cell line (Tahoe Therapeutics)

Increased expression (100):
- SPAG9 (sperm associated antigen 9)
- HSP90AB1 (heat shock protein 90 alpha family class B member 1)
- RBM39 (RNA binding motif protein 39)
- MAP4K4 (mitogen-activated protein kinase kinase kinase kinase 4)
- FAM13A (family with sequence similarity 13 member A)
- NALF1 (NALCN channel auxiliary factor 1)
- ZNF292 (zinc finger protein 292)
- GBE1 (1,4-alpha-glucan branching enzyme 1)
- GRB10 (growth factor receptor bound protein 10)
- PTK2 (protein tyrosine kinase 2)
- AKAP12 (A-kinase anchoring protein 12)
- EGFR (epidermal growth factor receptor)
- RNF145 (ring finger protein 145)
- MYH9 (myosin heavy chain 9)
- KDM6A (lysine demethylase 6A)
- FN1 (fibronectin 1)
- YTHDC1 (YTH N6-methyladenosine RNA binding protein C1)
- COL6A3 (collagen type VI alpha 3 chain)
- PICALM (phosphatidylinositol binding clathrin assembly protein)
- RORA (RAR related orphan receptor A)
- PMAIP1 (phorbol-12-myristate-13-acetate-induced protein 1)
- HNRNPA1 (heterogeneous nuclear ribonucleoprotein A1)
- NAMPT (nicotinamide phosphoribosyltransferase)
- FNDC3B (fibronectin type III domain containing 3B)
- GSK3B (glycogen synthase kinase 3 beta)
- INHBA (inhibin subunit beta A)
- CRIM1 (cysteine rich transmembrane BMP regulator 1)
- FAT1 (FAT atypical cadherin 1)
- BTAF1 (B-TFIID TATA-box binding protein associated factor 1)
- PABPC1 (poly(A) binding protein cytoplasmic 1)
- UBR5 (ubiquitin protein ligase E3 component n-recognin 5)
- ASAP1 (ArfGAP with SH3 domain, ankyrin repeat and PH domain 1)
- PPP1R15A (protein phosphatase 1 regulatory subunit 15A)
- RIOK3 (RIO kinase 3)
- RAP1B (RAP1B, member of RAS oncogene family)
- PDPK1 (3-phosphoinositide dependent protein kinase 1)
- CTNND1 (catenin delta 1)
- NFKBIZ (NFKB inhibitor zeta)
- NFAT5 (nuclear factor of activated T cells 5)
- CTNNB1 (catenin beta 1)
- RBMS3 (RNA binding motif single stranded interacting protein 3)
- HNRNPU (heterogeneous nuclear ribonucleoprotein U)
- EGLN3 (egl-9 family hypoxia inducible factor 3)
- ANXA5 (annexin A5)
- RBPJ (recombination signal binding protein for immunoglobulin kappa J region)
- TRA2A (transformer 2 alpha homolog)
- UBE2D3 (ubiquitin conjugating enzyme E2 D3)
- PTEN (phosphatase and tensin homolog)
- ELL2 (elongation factor for RNA polymerase II 2)
- TEAD1 (TEA domain transcription factor 1)
- EXT1 (exostosin glycosyltransferase 1)
- TSC22D2 (TSC22 domain family member 2)
- AFF1 (ALF transcription elongation factor 1)
- TBC1D22A (TBC1 domain family member 22A)
- PMEPA1 (prostate transmembrane protein, androgen induced 1)
- RLF (RLF zinc finger)
- RTN4 (reticulon 4)
- CCNY (cyclin Y)
- FOXJ3 (forkhead box J3)
- RND3 (Rho family GTPase 3)
- SCAF11 (SR-related CTD associated factor 11)
- PLOD2 (procollagen-lysine,2-oxoglutarate 5-dioxygenase 2)
- ADAR (adenosine deaminase RNA specific)
- ITGB1 (integrin subunit beta 1)
- SRRM2 (serine/arginine repetitive matrix 2)
- DCBLD2 (discoidin, CUB and LCCL domain containing 2)
- ZFC3H1 (zinc finger C3H1-type containing)
- IFIT3 (interferon induced protein with tetratricopeptide repeats 3)
- RSRC2 (arginine and serine rich coiled-coil 2)
- USP9X (ubiquitin specific peptidase 9 X-linked)
- SPTBN1 (spectrin beta, non-erythrocytic 1)
- WAC (WW domain containing adaptor with coiled-coil)
- EIF1 (eukaryotic translation initiation factor 1)
- HSPD1 (heat shock protein family D (Hsp60) member 1)
- RIGI (RNA sensor RIG-I)
- RABGEF1 (RAB guanine nucleotide exchange factor 1)
- ASCC3 (activating signal cointegrator 1 complex subunit 3)
- SCFD1 (sec1 family domain containing 1)
- TAS2R14 (taste 2 receptor member 14)
- JMJD1C (jumonji domain containing 1C)
- PSMD14 (proteasome 26S subunit, non-ATPase 14)
- MED13L (mediator complex subunit 13L)
- CXCL8 (C-X-C motif chemokine ligand 8)
- LSAMP (limbic system associated membrane protein)
- PRKCA (protein kinase C alpha)
- PDE4D (phosphodiesterase 4D)
- TANC2 (tetratricopeptide repeat, ankyrin repeat and coiled-coil containing 2)
- NUP58 (nucleoporin 58)
- TPD52 (tumor protein D52)
- DDIT4 (DNA damage inducible transcript 4)
- PDE10A (phosphodiesterase 10A)
- SLC2A1 (solute carrier family 2 member 1)
- SIPA1L3 (signal induced proliferation associated 1 like 3)
- MSI2 (musashi RNA binding protein 2)
- XPO1 (exportin 1)
- NAV2 (neuron navigator 2)
- TPR (translocated promoter region, nuclear basket protein)
- NR3C1 (nuclear receptor subfamily 3 group C member 1)
- EEF2 (eukaryotic translation elongation factor 2)
- RBM25 (RNA binding motif protein 25)

Decreased expression (100):
ATP2C2 ELF3 ATOSA HSP90B1 SEMA3C AHNAK PITPNC1 CEACAM5 BACE2 SLC24A3 FTL NPEPPS CEMIP FTH1 IMMP2L B2M UBE2H IGFBP3 FOXO3 LAMC2 SAMD4A MAGI2 LMO7 DOCK4 ANTXR2
MYO1E MGAT5 ITGA2 ETS2 RSAD2 PTPRM S100A9 TPT1 BMPR2 PTPN12 OSMR ABHD17C DOCK5 ITCH TMOD3 MMAB LAMB3 AKAP13 UBC LOC102724023 TXNRD1 HLA-B CEACAM6 AKAP9 KRT17
USP53 RPLP1 RREB1 SOX4 CCNI PTMA WSB1 LRRFIP1 SEMA4B BRAF NIPSNAP2 BCAS3 PKM INPP4B APBB2 LOC112694756 HSP90AA1 HOOK3 ARL15 CEP350 TMTC2 PERP RPL26 ERO1A TAX1BP1
TTC17 KIAA1217 MAP3K20 HSPA5 MAST4 SMG1 SEC24D SQSTM1 TM4SF1 TNRC6B MYOF RAI14 XRN1 TANK LPGAT1 MCL1 PDIA6 NT5C2 KTN1 RPL19 NBEA CLASP1 P4HB KDM7A RAB10
